# SNX19

Organism: Homo sapiens
Source: CM4AI KOLF21J CRISPRi Gene Perturbation Atlas, Harmonizome

Up-regulated genes (188):
ABCA8, ABCA9, ACKR1, ACSM5, ACTL8, AHSG, ALAS2, ANXA8, APOBEC3H, AQP8, ARHGAP20, ASH2L, BEST2, BFSP2, BOLA2, BTK, C10orf143, C17orf114, C1orf232, C20orf144, C20orf204, C5orf46, C5orf58, CACNG1, CASQ1,
CATSPERH, CCDC166, CCDC42, CCN6, CCR6, CD40LG, CD53, CDON, CEP85, CHP2, CHRNA1, CIMIP4, CLDN16, CLEC14A, CLNK, CNOT10, COL17A1, COLEC10, COXFA4L2, CTAGE9, CYBB, CYP1A1, CYP21A2, DDN, DLX2,
DMRT2, DNAJC27, DNAJC5B, DPF3, DPPA3, DRC7, DRD2, EBAG9, EGLN3, EIF4E1B, FAM222A, FAM90A1, FBXL8, FCHO2, FGF21, FOLR1, FOSB, FOXA2, FREY1, GABRA4, GAGE10, GAL3ST2, GAS2L2, GGT5, GH1,
GJA10, GJB2, GML, GOLGA8K, GPR142, GTSF1, HEATR1, HECW1, HMGCLL1, HPR, HTR1B, IQCF3, IRX1, ITIH4, KCNT1, KISS1, KLK15, KLK2, LAYN, LCN12, LCNL1, LDHAL6B, LHX5, LY6L, LYVE1,
MAGEB17, MAP3K13, MGAT4D, MIDN, MLC1, MOB1A, MT3, MUCL3, MYH14, NAA35, NHERF4, NIM1K, NISCH, NKX6-1, NPFFR1, NR0B1, OAS3, OLIG3, OR2H1, OR52N5, OR56B1, PDCD1, PITX1, PLG, PPEF2,
PRB1, PRSS41, PRSS55, PSD2, PSG1, PSG8, PSMC5, PSMG3, PTH, PTPRK, RADIL, RAP2C, RASSF6, RD3, RFXAP, ROPN1B, RRAD, RTCB, SCAF11, SCAMP5, SCG2, SELPLG, SERTM2, SFRP1, SHANK1,
SIRPG, SLC22A2, SLC25A41, SLC68A1, SOX18, SPATA22, SPDYE4, SPEF2, SPIN4, SPINK1, SPINT3, STRC, SUSD3, TACR2, TAS2R1, TBC1D28, TBX5, TGFBR2, THEMIS, TIGD3, TM4SF19, TMEM151A, TMEM176B, TMEM212, TMEM217,
TPBGL, TRIM55, TRMT1, UBE2S, UBQLNL, UGT2B15, UMODL1, UTP23, VIT, VKORC1L1, VWA7, WDR62, ZNF503
